Organism: Homo sapiens
Source: Harmonizome dataset Tahoe Therapeutics Tahoe 100M Perturbation Atlas
Set type: drug perturbation
Association: gene-drug perturbation associations by differential expression of gene following drug perturbation
Measurement: gene expression by RNA-seq

Increased expression (100):
GRAMD1B TFPI2 NPM1 HSP90AB1 TXNRD1 TRIO OGA CSDE1 RRM2 KDM3A EIF3A HNRNPA2B1 PTMA DNAJC5 XPO1 EEF1A1 CRIM1 TPM3 ANKRD36 SET CEP192 MKI67 STAT1 RPL37 SINHCAF
RTN4 PRKDC MARCHF4 ZNF292 TM4SF1 EIF4B RPL4 AHNAK HNRNPH1 HNRNPU CTTN MDM2 CALM2 SNRNP200 B4GALT5 CPSF6 SMAD3 EXOC4 NAP1L1 MED13L MNAT1 PUM2 PPP3R1 CKAP5 KCMF1
IGF2BP3 ZFAND3 SAMD4A MYH9 APP CSGALNACT1 CEP250 ANKRD36B ANP32E TLK1 PLCB4 ZFR YWHAE PALS2 PPP6R3 HNRNPM TOP2B NR6A1 RUSC2 RNF145 TPT1 BIRC2 KCNQ5 PPME1 MYL6
RIMKLB SMURF2 LUC7L2 SRPK2 HSPA8 DDAH1 IMMP2L AGFG1 HNRNPH3 GPBP1L1 MELK PPM1B TMEM41B SMC4 TNPO1 MACF1 PALS1 RAD51B ANO6 STX16 RNF169 OGT PPP2R5E PNN NASP

Decreased expression (100):
GAPDH, EGR1, ITPR2, TMSB10, AKAP12, POLR2A, POTEF, RAB7A, EEF2, ERO1A, VIM, MCL1, COPA, SCD, PHLDA1, BRD2, LOC102724023, PDIA3, PFN1, HSP90B1, PABPC1, P4HB, SHC1, RPL35A, PRH1,
ZCCHC7, PPDPF, WNT2B, NABP1, INTS6, TAPBP, AFF3, ARIH1, HSP90AA1, RICTOR, LOC112694756, OSMR, FTL, HMGA1, VCL, FTH1, YBX1, TPM4, ZNF207, MCTP1, ATXN1, GNAS, FOS, STC1, ACTG1,
MTHFD1L, TLN1, GPATCH2L, RPS19, BPTF, MORF4L2, DDIT3, PDLIM5, GOLGB1, AKAP9, RPLP1, TPM2, ITGB1, LMAN1, TMBIM6, TPI1, CCT4, ARF4, HNRNPC, AGO2, ATP5F1B, FOSB, TANC2, SRRM2, C6orf62,
TAS2R14, BSG, SHANK2, VMP1, ASH1L, RSF1, MAP1LC3B, RYR3, RPLP0, PDE4D, RAB22A, NDRG1, GFPT1, BRD4, RPS6, IGF2, HSPA5, MYADM, CITED2, HLA-B, JUN, TAGLN2, MEF2D, SETX, IFI6

Gene set: Rimonabant (Hydrochloride)_NCI-H23
Rimonabant (Hydrochloride) perturbation in NCI-H23 cell line (Tahoe Therapeutics)
